GSE157050,GSE157051 2 V 4 METFORMIN MOUSE
Mus musculus, Enrichr library RummaGEO DrugPerturbations 2025

Study: GSE157050, GSE157051
Set type: genes differentially expressed after treatment with a drug or compound
Resource: https://rummageo.com/

Up-regulated or higher (411):
Hrh4, Rap1gap2, Serpine2, Ampd3, Nrip2, Llph, Neurl1a, Eif2b3, Fbxo15, Pla2g12a, Scpep1, Cyb5r2, Senp8, Nabp2, Arnt2, Syt17, Dpy19l3, Tmem230, Wls, Vcam1, H1f2, Mmp9, Hvcn1, Cln8, Taldo1,
Timm10, Csf1, Rragd, Nbl1, Cachd1, Abcc4, Huwe1, Anxa1, Osgin2, Erlin1, Cyb5r1, Ccn4, Fibin, Bola1, Pla2g7, Adamts14, Prss36, Piezo1, Trp53inp2, Sel1l3, Gtf2h1, Astn2, Slco1c1, Hapln4, Ccdc59,
Gab2, Sybu, Racgap1, Ribc1, Sqstm1, Tada3, Mtrr, Rragb, Ddit4l, H3c13, Zfand2a, Slc35f1, Angptl6, Rps3a1, HLA-DMA, Spata9, Mvb12b, Slc6a8, Cd68, Mettl23, Tmem60, Scamp5, Col3a1, Rap2b, Tomm5,
Plek, Styxl1, Nkain1, Sstr5, Fjx1, Pappa2, Phox2a, Zfp697, Pkdrej, Susd3, Alox5ap, Atp6v1c1, Gsto1, Prg4, Hgsnat, Jazf1, Fam171a1, Slc18a1, Wwox, Tnfrsf21, Guca2a, Fscn1, Srxn1, Wfs1, Gdf6,
Gckr, Wwtr1, Sfrp4, Slc41a3, Ctxnd1, Bex3, Cdcp1, Pcdh7, Cpe, Gpnmb, Prss56, Map1b, Fam228b, Adamts1, Naalad2, Smim8, Clec4d, Utp11, Marcksl1, Nenf, Ntn1, Tma16, Ggh, Ncapg, Npc1,
Lhfpl2, Napb, Ttll11, Slc7a11, Fabp5, Sema4d, Ptpn14, Lrrn4, Dnajc3, Top6bl, Kcnab2, Gp1bb, Them4, Ddit3, Lama1, Slc38a7, Prr13, Otulin, Fam171b, Fuca2, Hhipl1, Csdc2, Ly9, Hdx, Ep400,
Ccr7, FTL, Recql4, Galc, Stx3, Vpreb3, Krt28, Dcdc2a, Ctsb, Lgalsl, Atp6v0d2, Syt7, Serinc5, Ccdc80, Wfdc12, Arsa, Gm2a, Ecel1, Slc25a4, Uprt, Slc43a3, Slc24a3, Pcolce2, Igf2, Mettl4,
Mrpl57, Kcnq4, Tmem116, Dusp7, Tspan6, Eid1, Sfrp2, Commd6, Set, Dthd1, Acta2, Hdac1, Zfp428, Guca2b, Pla2g4e, Sphk2, Rhov, Cln3, Arhgap15, Ankrd33b, Ca13, Eea1, Adam11, Mcemp1, Mettl1,
Slc10a4, Ppm1h, Cmtm7, Tmem171, Txn2, B3galt9, Tprkb, Bola3, Esrp1, Ctss, Maoa, Sack1f, Ptafr, Nol6, Pfn4, Slc25a33, Eif4e, Odc1, Hexa, Lrp8, Col4a2, Pemt, Colec12, Tmem114, Cd274,
Ptger4, Eid3, Nop56, Bex2, Slc27a1, Vopp1, Pdgfra, Tnfrsf13b, Tmem144, Igfbp4, Cyp46a1, Epb41l4a, Slc7a2, Ppp3cc, Gfpt1, Ndrg4, Sh3bgrl2, Gdf3, Lat2, Nt5dc2, Col5a2, Vps37b, Sh3bp4, Tfrc, Dock11,
Tspan3, Gpr84, Mmp8, Extl1, Sstr2, Uchl3, Sall1, Steap1, Arhgap27, Mmp2, Upk3b, Slc50a1, Entpd2, Hsd17b6, Chi3l1, Mfsd1, Cdc42se2, Hamp, Slc39a11, Cyp27b1, Smco4, Mtg1, Slc6a19, Creb3l4, Dtx3,
Mxra7, Epdr1, Las1l, Tssk4, Eif5a, Chchd10, Camk1, Gusb, Kcnu1, Atp6v1b2, Col1a2, Pum3, Rdh5, Dus4l, Vti1b, S1pr3, Pfdn2, Sema3e, Rras2, Riok3, Mgat4b, Gpx3, U2af1, Clstn1, Ybx3,
Invs, Bst1, Tgfbr3, Ranbp1, Tceal9, Nyx, Prdx5, Alpk2, Il23a, Ost4, Ppp1r15a, Septin11, Arhgap22, Tenm4, Mmp12, Itpripl2, Atp6v1h, Spata17, Ccl22, Dusp18, Nr4a2, Mcoln1, Msantd3, Vsig8, Xkr9,
Popdc1, Tnfaip8, Cobl, Myo5a, Syngr1, Ninj1, Grb10, Plb1, Slc1a7, Pf4, Nupr1, Cers6, Cd63, Flvcr2, Igsf11, Mxra8, Cnnm1, Ppif, Fth1, Tmem74, Slc16a11, Acot6, Rab8b, Gramd1b, Ifnb1,
Akr1b1, Septin3, Htatip2, Tmem117, Osbpl2, Ldb3, Traf1, Slc25a19, Atp13a4, Selplg, Got1, Renbp, Cox6a2, Eid2, Cystm1, Trmt6, Arhgap33, Tagln, Map6, Scly, Hmga2, Ccr1, Gmnn, Pa2g4, Rnf11,
Clcn7, Paqr3, Ypel5, Angptl2, Lrrc10b, Atp6v1g1, Ggct, Chchd4, Ush1c, Taf7l, Bmp6, Lyst, Cbx2, Cyp1b1, Bri3bp, Dut, Ldhb, Pilra, Nrcam, B3glct, Snn, Adgrg1, Shc4, Hpf1, Fam241b,
Me2, Hmox1, Metap2, Foxred2, Aif1l, Thyn1, Faxc, Magohb, Gas1, Niban1, Hax1

Down-regulated or lower (717):
2900026A02Rik, Aars2, Abhd2, Ablim1, Acaa2, Acaca, Ackr3, Acot12, Acsm1, Acss2, Actb, Actn1, Actn4, Adamtsl4, Adar, Adarb1, Adcy1, Ago1, Ahdc1, Ahsg, Aifm2, Aldh4a1, Ambp, Amot, Amotl2,
Anapc2, Anapc5, Angptl8, Ank3, Ankrd23, Anks4b, Ap4m1, Apeh, Apoa4, Apoa5, Apobec1, Apoc3, Apof, Aqp11, Aqp8, Arfgap2, Arhgap18, Arhgap23, Arhgap24, Arhgap36, Arhgef10l, Arhgef12, Arhgef18, Arhgef19, Arhgef40,
Arid5a, Arvcf, Asap3, Asb13, Aspg, Asxl1, Atg2a, Atp10b, Atp9a, Atpaf1, Avpr1a, Bach2, Baiap2, Baiap2l1, Baz2b, Bcar1, Bckdha, Bcl2l14, Bcl3, Bcl9, Bcl9l, Bdh1, Bin1, Bltp3a, Bmp4,
Bmpr2, Bnip3, Bnip3l, Bsg, Btd, C1rl, C2cd2, C8a, Cabin1, Cacfd1, Calcoco1, Camk2b, Camk2n1, Camsap3, Capn1, Capn12, Card10, Caskin2, Cblc, Cbr1, Cbs, Ccdc6, Ccdc71l, Ccdc88c, Ccdc9b,
Ccn2, Ccn5, Ccni, Cd244a, Cd81, Cdadc1, Cdc42ep1, Cemip2, Chdh, Chrm3, Chrna4, Chst8, Cic, Cideb, Cimip2a, Cited2, Clasp1, Clcn4, Cldn14, Cldn2, Cldn3, Cldn4, Clmn, Cnot12, Cnst,
Cog1, Col12a1, Col15a1, Col27a1, Comt, Cope, Coq8a, Coq8b, Corin, Cox19, Coxfa4l2, Cpn2, Crct1, Creb3, Crip2, Csad, Csk, Csrp2, Ctdsp2, Ctps2, Cxxc5, CYP21A2, Cyp26a1, Cyp26c1, Cys1,
D5Ertd579e, Dapk2, Daxx, Dcaf17, Dcaf6, Dclk3, Dct, Ddc, Dennd2b, Depp1, Deptor, Dglucy, Dhrs7, Dhrs9, Dio1, Dio3, Dixdc1, Dlgap4, Dnase2b, Dnm2, Dock6, Dsc2, Dsg2, Dspp, Dusp10,
Dusp16, Dusp8, Dvl3, Dyrk1b, Ech1, Eef2, Egfr, Egln3, Ehhadh, Eif4e3, Elmo3, Elovl2, Endod1, Endog, Eogt, Epb41l1, Eppk1, Eps8l1, Eps8l2, Erbb3, Errfi1, Esyt2, Etfbkmt, Exoc4, Ext1,
F10, F2rl1, F7, Fah, Fam114a1, Fam124a, Fam131c, Fam162a, Fam3a, Fancc, Fbrs, Fcgrt, Fchsd1, Fem1a, Fermt2, Fez2, Ffar4, Fga, Fgf1, Fgfr4, Fhl2, Fitm1, Fitm2, Fkbp8, Flii,
Fmo5, Foxa3, Frmd8, Fst, Ftcd, Fxyd1, Fyco1, G6pc1, Galk1, Gapdh, Gas2, Gask1a, Gcgr, Gcnt2, Ggt6, Gjb1, Gjb2, Gjb4, Glul, Glyctk, Gnmt, Gpam, Gpr146, Gprc5c, Gprin3,
Gps2, Gpt2, Gpx1, Gramd1c, Gramd2b, Grb14, Grb7, Grhpr, Gsdmd, Gss, Gtf2ird2, Gtf3c2, Gucd1, H2az2, H6pd, Hacl1, Hal, Hcn4, Hdac6, Hdlbp, Herpud1, Hes6, Hexd, Hgd, Hip1r,
Hivep2, Hjurp, Hjv, Hk2, Hmgcs1, Hmgcs2, Hnf1b, Hnf4a, Hp, Hr, Hsd17b13, Hspa4l, Hyal2, Idh1, Iffo2, Ifih1, Ifngr1, Ifnk, Igfbp1, Igsf8, Ikbke, Il17rb, Ilk, Inava, Inhbc,
Inhbe, Inpp1, Insig2, Irf2bp2, Irf5, Itgb5, Itpr1, Ivl, Jak3, Jmjd4, Jup, Kank2, Kctd3, Kdm3a, Keap1, Khdrbs1, Khk, Khnyn, Khsrp, KIAA0040, KIAA1217, Kif13b, Kif5c, Kifc3, Klc4,
Klf7, Klhdc7a, Klhl25, Kmt2a, Kmt2d, Kmt5c, Krt20, Krt8, Kynu, Ldha, Ldlrap1, Leap2, Lect2, Lepr, Lima1, Lims2, Lipc, Lman2l, Lmcd1, Lnx2, Lrg1, Lrp1, Lrrc15, Lrrc3, Lrtm1,
Ltb4r1, Ly6d, Lynx1, Mab21l4, Macf1, Magi3, Mal2, Map1s, Map3k11, Map3k13, Map3k5, Map3k6, Mapk14, Mars1, Masp1, Mat1a, Mbd6, Mcm6, Mical2, Mical3, Mkrn2os, Mlxipl, Mmp24, Mob3b, Mocos,
Mocs1, Mocs3, Mov10, Mpg, Mpp4, Mr1, Mrap, Mrtfa, Mrtfb, Mtcl1, Mtss1, Mttp, Mturn, Mxd4, Myadm, Mycbpap, Myo15b, Myo1e, Myo9b, Myom1, Nab1, Nab2, Nags, Naprt, Narf,
Nbas, Ncor2, Ndfip1, Ndrg2, Nectin1, Nedd9, Nek8, Nes, Net1, Neurl4, Nfia, Nfib, Nfic, Ngef, Nherf1, Nipal3, Nisch, Nlgn2, Nme3, Nostrin, Nr0b2, Nr1i2, Nr2f6, Nrbp2, Hrg,
Nrg4, Nrp1, Nt5c2, Nudt13, Nxph4, Oga, Ogfr, Olfml2b, Oplah, Orai3, Orm1, Osmr, P4ha2, Pacsin3, Pafah1b3, Palmd, Paqr7, Parp12, Parp14, pc, Pck2, Pcnt, Pcyt2, Pdcd4, Pde9a,
Pdilt, Pdk1, Pdlim7, Pdzrn3, Peli3, Pfkl, Pfkm, Pfkp, Pgam1, Pgk1, Pgm1, Phf21a, Phka2, Phlda1, Phldb2, Pigb, Pigo, Pigq, Pink1, Pitpnm1, Pkhd1, Pkm, Pkp4, Pld2, Plekhg2,
Plekhg3, Plin5, Pln, Pls3, Plxnb1, Pmvk, Pold3, Polg, Polr1c, Pou6f1, Ppl, Ppp1r13b, Ppp1r13l, Ppp1r3g, Ppp1r42, Prelid2, Proc, Prox1, Prpf19, Prrc1, Prss22, Prss8, Prxl2c, Psd3, Ptcd1,
Ptgds, Ptges, Ptov1, Ptpn21, Ptpre, Ptprf, Pxmp4, Tns1, Pygl, R3hdml, Rab3d, Rab44, Rad51b, Rangap1, Rapgef2, Rara, Rbm10, Rbm47, Rela, Rhbg, Rhob, Rhobtb1, Rhot2, Rhpn2, Ric8a,
Rigi, Rilp, Rassf4, Ripk4, Rnase4, Rnf111, Rnf169, Rnf186, Rnf43, Rnpep, Robo1, Rras, Rrp12, Rtkn, Rtn4rl1, Rtp3, Rxfp1, S100g, Saa4, Sack1a, Sack1h, Samd9l, Sdc1, Sdf2, Sdr42e1,
Sec16a, Sec16b, Sec24b, Sema4g, Serpina10, Serpina12, Serpina7, Serpind1, Serpine1, Serpinf2, Sgsm2, Sh2d4a, Sh3bp5l, Shank2, Shmt2, Shroom1, Shroom3, Siah2, Sigirr, Slc10a2, Slc16a2, Slc16a3, Slc17a3, Slc17a4, Slc22a15,
Slc22a23, Slc22a7, Slc25a10, Slc25a30, Slc25a47, Slc2a2, Slc2a9, Slc30a10, Slc34a2, Slc35c1, Slc35d1, Slc37a1, Slc37a4, Slc38a4, Slc41a2, Slc44a3, Smlr1, Smoc1, Smpd3, Snrk, Sntb1, Sorbs2, Sord, Sowahb, Spats2l,
Specc1, Spon2, Spsb4, Sptan1, Srd5a2, Srf, Srrt, St3gal1, St3gal2, St6gal1, Stab2, Stat1, Stat2, Stim2, Stk16, Stk25, Stk38l, Stom, Ston2, Sult1a1, Syne2, Synj1, Synj2, Synpo, Syt11,
Syt12, Szt2, Tacc2, Taok2, Tapbpl, Tbc1d1, Tcaf1, Tcea3, Tcf24, Tcf25, Tcf7l2, Tcim, Tfeb, Tgm1, Tgm2, Thbs1, Thrsp, Thsd1, Tjp2, Tjp3, Tlcd2, Tlr5, Tmco4, Tmco6, Tmed1,
Tmem109, Tmem125, Tmem176a, Tmem51, Tmem63a, Tmem71, Tmsb10, Tnk2, Tns2, Tns3, Tpcn1, Tpi1, Tpm2, Traf4, Traf5, Trafd1, Trex1, Trib1, Trim2, Trim25, Trim56, Trim65, Trim67, Trim7, Trp53bp1,
Trpm5, Tspan8, Tstd1, Ttc19, Ttc23, Tti1, Tubb2a, Tubb4b, Tuft1, Ubald1, Ubald2, Ubd, Ube3d, Ulk1, Unc45a, Urgcp, Uroc1, Usp4, Uvssa, Vps13d, Wbp1l, Wdr1, Wdr45, Wdr6, Whamm,
Wwc1, Xkr4, Yod1, Ypel1, Zap70, Zbtb4, Zbtb42, Zc3h3, Zer1, Zfhx2, Zfhx3, Zfp281, Zfp628, Zfp687, Zkscan17, Zswim4, Zzef1
